Gene list: CPC019 A549 24H-BRD-K27151060-10.0
Species: Homo sapiens
Database: Enrichr library LINCS L1000 Chem Pert
Set type: genes differentially expressed after treatment with a drug or compound
Resource: https://clue.io/

Up-regulated or higher (82):
ACAA2 ADRA1A AGL ANKRD12 APEH APMAP ASB4 ASMTL ASRGL1 ATP5PD ATP6V0E1 ATXN10 BACE2 BAP1 BMP7 BTF3 BTF3P11 CACYBP CCKAR CCKBR CDC14B CDH3 CDHR1 CEP76 CHRDL1
CHRM2 CLDN18 COPZ1 CREB1 CTRB2 CTSE DLEC1 EDA2R ENPP1 EP300 EPHA3 EPN2 ERLIN1 FBXO11 FSCN1 GNB5 GZMK HLA-DRA IL22RA1 JMJD7 KCND3 KCNQ1 KLF3-AS1 LEPR LHCGR
LOC100170939 METTL4 MISP NAXD NOL3 NPEPL1 NPRL3 OR2W1 PAGR1 PKLR PLXNA1 POLD4 PPCDC RAB11B RASGRF1 RBMS1 REEP4 RFPL2 RFX1 RGS5 RPA1 RPAP1 RPL18 RREB1 SIKE1
SLC27A3 SLC3A2 SOX11 SPINK2 VAV3 WNT7A WSB2

Down-regulated or lower (40):
- ADGRE5 (adhesion G protein-coupled receptor E5)
- AMBP (alpha-1-microglobulin/bikunin precursor)
- AOAH (acyloxyacyl hydrolase)
- ATF4 (activating transcription factor 4)
- ATP5MJ (ATP synthase membrane subunit j)
- AURKA (aurora kinase A)
- B4GALT7 (beta-1,4-galactosyltransferase 7)
- BTNL3 (butyrophilin like 3)
- CALU (calumenin)
- CASP1 (caspase 1)
- CCR1 (C-C motif chemokine receptor 1)
- CD320 (CD320 molecule)
- CDC25B (cell division cycle 25B)
- CDC45 (cell division cycle 45)
- CHD7 (chromodomain helicase DNA binding protein 7)
- CNOT6 (CCR4-NOT transcription complex subunit 6)
- COL11A2 (collagen type XI alpha 2 chain)
- CPNE3 (copine 3)
- CRIPT (CXXC repeat containing interactor of PDZ3 domain)
- CYB5B (cytochrome b5 type B)
- DSN1 (DSN1 component of MIS12 kinetochore complex)
- EAF2 (ELL associated factor 2)
- EDEM1 (ER degradation enhancing alpha-mannosidase like protein 1)
- EVA1B (eva-1 homolog B)
- FAT1 (FAT atypical cadherin 1)
- FBXO5 (F-box protein 5)
- INVS (inversin)
- NEUROG3 (neurogenin 3)
- NHLRC2 (NHL repeat containing 2)
- NTRK2 (neurotrophic receptor tyrosine kinase 2)
- OLFML2B (olfactomedin like 2B)
- PLEKHH3 (pleckstrin homology, MyTH4 and FERM domain containing H3)
- PSMA7 (proteasome 20S subunit alpha 7)
- RAD9A (RAD9 checkpoint clamp component A)
- SLC35F2 (solute carrier family 35 member F2)
- TCEA2 (transcription elongation factor A2)
- ZNF10 (zinc finger protein 10)
- ZWILCH (zwilch kinetochore protein)
- ZXDB (zinc finger X-linked duplicated B)
- ZXDC (ZXD family zinc finger C)
